flucloxacillin-6507
Homo sapiens, Harmonizome dataset CMAP Signatures of Differentially Expressed Genes for Small Molecules

Set type: small molecule perturbation
Association: gene-small molecule associations by differential expression of gene following small molecule perturbation
Measurement: gene expression by microarray

Increased expression (97):
BCAM, RGS3, RETREG1, BEX1, FGD1, AGRP, NOX1, XRCC4, MYL4, CCRL2, EPHA1, DCTN2, LDLRAD4, MEAK7, DTNA, TNS1, CD101, NPVF, DNAJB5, DGAT1, PLAUR, CABP1, SNCA, HOXC4, HROB,
MARK4, OR10H1, NOD1, PPP4R4, REM1, AP4E1, MNMIP1, PTPN1, SBF1, PPP5C, GPER1, USP2, KCNMA1, CA4, B9D1, DLC1, CAMK1, RIN1, GNAQ, LILRB2, TENM1, NBL1, CRIP1, POU3F2, AAK1,
KBTBD11, ALS2CL, KCNA6, CTSE, CD34, RCAN1, SC5D, BTF3P11, PPP1R9A, MOCS1, CAMK4, GALNT12, SKAP1, AGT, RFPL1, RTN2, AQP3, IL2RB, MAPK8IP3, MAP2K2, KATNB1, DNAJA4, TLN1, GEM, JAM3,
KLHL29, SRC, ZBTB48, ALDOB, SLC13A3, NSUN6, MARK2, LRRC37BP1, MVK, ADGRL3, DESI2, MDM2, PLK3, ARHGEF1, CAPN9, MST1, PLA2G1B, PRB1, NID1, GNG13, SCARB1, CFAP410

Decreased expression (100):
MUC3B, TRPC4AP, BIRC7, SCN10A, JMJD4, SCGB2A2, TAF5L, CLCN5, CCNJ, LLPH, CBX7, RPGR, ATP8B2, ABTB2, ACAD10, KCNK12, CORT, RECQL4, TRAPPC13, SPINK4, KLHL25, SGPP1, GPRIN2, CPOX, TBX19,
NLRX1, C8ORF60, NHEJ1, HSD17B11, FBRS, PAIP2B, SGCG, PHACTR4, MRPS18C, ZNF16, CYP4F11, EPB41L5, PRRG1, LMO2, FKBP14, PODXL2, GSTT1, LRP3, ARR3, CYP26A1, GUSBP3, MAGEF1, ZNF219, ZNF205, SMPD2,
PRRG4, PDGFD, RAB23, MT1HL1, FRK, INF2, HOXB2, ADCY6, GPR3, RHBG, SAYSD1, GNG4, SRD5A3, NOL12, MICAL3, DYRK3, UBE2NL, RNPEPL1, KIF18A, PCDHB3, TGFB1I1, F3, KIF13B, IRAK4, MAP3K2,
LGALS3BP, TET3, ARHGAP24, CDKL3, ZNF573, CCDC25, MOCS3, RLN1, KREMEN2, HIVEP3, CLCN2, CCP110, NECAP2, COX6A2, AMH, IDI2-AS1, KDM5C, PRSS53, NIPAL2, NFE2L3, MUC3A, TPCN1, SLC2A8, NLK, SKI
